Organism: Homo sapiens
Source: Enrichr library Drug Perturbations from GEO 2014 (part 3 of 3)
Set type: genes differentially expressed after treatment with a drug or compound
Resource: http://www.ncbi.nlm.nih.gov/geo/

Up-regulated or higher, continued:
OS05G0491400 CUX1 RBM18_PREDICTED TLE2 KLHL17 LOC100292680 PLSCR4 OLFR862 TAL2 RLIM SOX9 TWSG1 HMG20B ARMC7 AOC1 DNASE2B MX1P2 ANKRD50 SLC1A6 MED14 IRF2BP2 STY4449 DNAJC25-GNG10 OS02G0755200 TRMT10B
C030046M01RIK NAV1 TCHH TMEM127 TIMM13 ACADVL PCNA LIG3 CDH4 MXD3 ULK1 4921508D12RIK CDK3 4930488L21RIK CYP26C1 HLA-G SH3BP2 MYH14 TRPM3 OS06G0258000 PRL8A2 IDH1 RNF182 H2BC3 PTPRB
SDHAP2 ERAP1 VMN1R-PS8 GM10228 CNEP1R1 SAMD7 CDK16 NCR2 THNSL2 SUPT7L MALT1 LOC100130456 EPHA1 BTNL3 PRKAG2-AS1 JPT1 MPP2 ITLN1 SLC2A9 JMJD6 SSPN SRSF12 RFTN1 SPMAP2 ANKH
TTLL11 HYP2 CYB5R4 SERPINA9 LOC152217 BICC1 AI646023 GNG8 A230057D06RIK SMCHD1 SVOPL SDHC ARRB2 PLD3 SPG7 OLFR1234 IDO1 SGCA MGAT5 ADK RAP2B RAB24 EML5 SLC6A14 GJB1
MARK1 FLOT1 AVL9 HIC1 YIDI RAB5B KRTAP3-3 RWDD2A REG3A THTPA GJB5 NSUN2 MOGAT2 AN4406.2 KCNA6 ESYT3 TSSK2 METTL21A YWHAG GLGP 4930505N22RIK SCARNA15 LP_3185 CMAS ZNF646
TMCO1 OS01G0552300 MAN1A UBE3A CCM2 ETFDH OLR288 USP44 IKZF1 PDS5A VKORC1 ZFP52 CDK1 PGD HYCF POLL MBTD1 FGD3 MUC6 JPT2 IRGC RNF145 DNAJB7 BCAR3 GTPBP8
NEK6 EID2 CACYBP SUCLG1 FOXQ1 WWOX OS03G0587100 PYROXD1 VPS35 LOC365778 CCDC82 UQCRC1 OTUD7A CCDC187 RSL24D1 VSIG4 ZNF232 IPO7 TRIB2 C130013H08RIK PRADC1 TATDN3 RCN1_PREDICTED SLC36A4 RTKN2
CSRP2 TAF9B 9930004E17RIK ZFP37 BET1 0610009B14RIK MATN3 UROS PPP3CB SPTBN1 ST3GAL6 TOP1 POP1 S1PR3 TAF9 RPA3 LP_2440 RBBP6 1700041C02RIK AK7 C2CD5 ZNF668 PRMT9 3110043A19RIK E130118H10RIK
SFXN5 DYDC2 CMSS1 DLD SULT2A2 BC017612 ALDH1L1 PDE6B VCY KCNJ16 ACTC1 WBP4 D030028M11RIK SRA1 HLA-B FST LOC100504834 SRSF4 CCDC197 LRIT1 PPID CZIB ANK2 GGN RSPO4
EIF5A2 NKX3-1 BZW1 SAMSN1 H2-K1 CG2016 TUG1 TSLIG3B NLGN2 SLC7A10 MYO1B CG16912 GMPR VGLL1 ANKRA2 ZFP365 RHOJ SGPP2 GPHRB ARL15 GRIK3 ADM ARMC1 C230088H06RIK ESR1
F2RL1 D15ERTD621E SHG1 KIF19 MCOLN1 COL5A1 POU2F2 CALCOCO1 SERS2 PPP6R2 CCT6A MROH1 MMP12 NUP188 LOC441124 IDNK MAP4K1 XKRY CTA 1700071M16RIK CLCF1 AFF1 KANSL2 DEDD2 GDF15
ZNF106 ZP2 PEDS1-UBE2V1 MURVY POF1B 5031434C07RIK RNF112 EHD4 OS05G0106100 ALDH7A1 VMN1R16 PLXND1 IL11RA2 D11ERTD142E GTF3C5 PLCB1 2610028A01RIK ZMYND8 GPR50 MAPK1IP1L GRIN2A ANKAR POMC KLK12 PPP3CA
LARP1 NSD2 LOC148189 ST8SIA4 AMBRA1 MRPL33 RGD1309534 SLC35H1 DRAM1 WDR11 CALB1 POPDC1 PPP1CC NPHP1 PUM2 SBSN ALOXE3 RAET1C 4930519N06RIK GPX4 CD180 OS07G0485000 GCC1 PPP2R2A IFFO2
LSS ATP11B CASP1 D19ERTD744E PECR CLPS BIN3 PEPP OR52E2 TLCD1 AKAP7 MAP3K11 OCLN PAX6 SERC APOA5 TOX3 LSM7 CEACAM19 ENSMUSG00000043225 CHPT1 SYNM RAB3D TCP11L1 PARD3
CREG2 D330028D13RIK RRG9 CNTROB SDF2L1 SLC29A3 AURKA NUB1 LOC643085 BHLHE22 C630004H02RIK BUD13 FGFR4 KIF3A DOP1A ZIC5 RAB32 4933436F18RIK KCNIP4 ACSF3 ZNF148 AN7432.2 8430408J07RIK LOC433503 DUSP22
2010001E11RIK CFAP20DC HEXB PRIM2 FYRD1 KLF1 RPL11 TM7SF3 ZFP354B CG5793 SSH1 UHRF1 RGD1563405 MCF2L-AS1 ZNF12 PYROXD2 NYX PLCD4 4732418C07RIK TYK2 SCARA3 SYT4 SHROOM2 GNAL 4930590L14RIK
PLTP PSG28 CAPZA1 ATP9A LNX1 MSRB3 PDCD2L SEMA4G EXOSC2 CEND1 OS01G0758700 H1-8 FMO5 NDUFV3 ICAM5 CROT TGIF1 MCU PLAG1 NSUN6 NARG ARFGEF3 PHF20L1 REN2 1300017J02RIK
FBXW5 CENPBD1P STARD9 NEUROG2 UNC5CL HMCN1 NUSAP1 DENND10 METAP2 CEP350 MODC TUBB4A VPS13B ZNF790-AS1 ZSWIM5 ZFP948 LMNTD2 TTC31 PPCS LAMTOR2 OASL2 EVL IXR1 OS07G0647100 MYH10
OS03G0316200 ELOVL5 MUTYH ERI3 ARK2C HDGFL3 PDCD11 ZNF548 FGF23 TPM2 GM2701 GAMT 2310008B10RIK CCNJ TNNC1 YCEJ CEP41 REC104 HNRNPU PIGK OPA3 UBE2D1 ING5 CST6 GHITM
GSTM4 GM7120 NDFIP2 ZXDC ATP13A2 INSR ADAMTS5 WDR64 D030063E12 OLFR1286 MT1JP LOC400238 RAET1E CPD SFT2D3 TSLIG1 CSF2RB SIX4 LAMA2 LMOD2 MRPL52 DUOXA1 ACTB HR CEBPB
ACTR1A GABBR1 ERBIN SUMO1 FSTL1 SLC20A2 PRPF8 SIX6 GM7056 4933411K20RIK ASXL1 MGAT1 ELF2 AQP4 GOLGA2P5 RC3H1 IPO13 TOE1 OS02G0448600 CRISP3 TIRAP PROKR2 6330500D04RIK RPS10-NUDT3 GPX5
HLA-DOA SLC16A2 SMARCB1 SERPINB11 4930522P08RIK CTNNBIP1 LENG8 TAF12 RFC2 PPIL6 PPP1CA BC003324 RP1L1 TBX22 ATP6V1B2 CA5BP1 SIX1 CLEC18A HIRA TTF1 ICAM3 SLC12A2 TPRG1L 2810405F17RIK D630039A03RIK
OS12G0246700 TXNRD3 UBAP2 LCE1L CPB1 MCTP1 SRSF8 DEFB108A AI314760 CREB3 GCAP8 RAMAC TTC13 PHF2 RUSC1 JAML LP_0946 CDK19 SYT1 RPS6KA2 TPTE2 ENOPH1 UBQLN1 NEURL1 TMEM14A
AKT1 NHLRC1 MT1A SCN4B NSDHL BMS1P2 LRRC8C PPP2R2C MLYCD UBA7 TNNI3 ENTA CXCR1 PYGO1 SLC52A1 GTF2A2 RPS10 YPEL1 SRSF10 LOC100909891 TEX14 EG668108 NAA16 2410004A20RIK RPL37
NECTIN3 TIPRL P2RX7 KRT12 GNAS-AS1 CLCN7 AGO2 TBC1D10B KCNK4 ZDHHC9 GSK3B HLA-DOB VMN1R85 NRP2 TAOK3 4933415A04RIK DNAJC15 B230219J02RIK METTL14 LP_1929 PLXNA3 TMPRSS13 FEM1B ZC3H7B_PREDICTED APOL10A
PRCC GTF2H3 MAT1A CERS1 PYCARD TALA COBLL1 EIF3F CCNL2 FBXL17 DLC1 ZNF524 CEP192 OCIAD1 TRANK1 ATM PMF1 RP11-298P3.3 RPH3AL WIPF1 LP_2265 TAS2R60 TCTE2 TOMM34 KDM5A
RXRA TMEM9 CBFA2T3 ITPRID2 TBC1D20 PITPNA RAB27B ALOX12P2 PRL3B1 MMP16 IMPDH2 C530025M11RIK CCNQ WNT2 KRAS TEAD3 4732473B16RIK NEK11 DEDD KRT14 ACTN1 RSPH6A TARS2 AEBP2 TMUB1
EYA2 SLC6A5 TBK1 SCAMP1 OLFR62 AA408650 SLC25A29 PAQR5 TCF3 LOC100287166 ARHGAP28 CUL5 SLL1634 PKM ASH1L AAR2 COL5A3 PDE8A F830045P16RIK PHK-3 OS06G0508000 TAMM41 SREBF2 RGD1310039 NLRP4
ARL5A MYOM1 TRAPPC12 H1-6 ARL6IP5 YPEA PGAP3 CTBP2 S1PR4 TMEM86B EG667683 F2R COMMD6 TTPAL RBM46 PLAT CLNS1A FPR-RS3 MYO7A 9330182L06RIK ZFC3H1 CG4017 ADRA2C SMNDC1 SCP2
TJP2 NXN SPHK2 MORC1 BUB3 DDB2 2610019F03RIK FGD6 GGCT GM5595 KCNAB2 9230114K14RIK GP1BA OS07G0675250 TMCO4 MAPKBP1 OLR808 COPA PSMG1 CREBRF OS05G0528200 SRRM3 AA881470 CAPZA3 CYTH4
UGT2A1 SMS GRB7 TUSC2 KATNA1 RPS17 RUNX1T1 OLFR706 NOP10 NPL FSCN2 SCG2 SLC9A1 RNMT CNTN6 IL19 GPR20 BATF3 STY4493 CRYM OAZ1 QUEF HRK DLGAP2 ATPAF1
SNHG1 TNPO2 AKR1B8 NT5C3B TEX2 UGP2 IL17A LOC691853 ODF2L GZMB RCN2 HTR4 KMT2C MPHOSPH6 CHMP4A FHIP2B KATNBL1 LRRK1 HBG1 GNL2 NRXN1 PDE4C ANXA5 COPS7A LPO
RPL13 OS01G0978400 C2CD2 PPP2R5C COIL A730020E08RIK TCHP LAMA3 GALNT7 GDF3 JMY TIA1 RIPOR2 VBP1 DNAJC11 TRO CCNE1 FAM177A1 GPR18 TMEM108 TTTY5 PJA2 RPS25 CISD2 MRPL22
BCL9 SLL0818 XPO7 ZNHIT1 CMTM7 BIRC6 PIP4K2B YHBY FAM13C STAM2 GARS1 IDS UBA2 NDP NEAT1 UXS1 PRO TNFRSF1A SLR1929 IRX6 LP_1427 HOXA10 CARMIL1 1700056I18RIK CNOT10
ASCL2 HGF ARPC5 BTBD9 PUTA NAP1L4 PHF13 CASK CYP9F2 OS12G0550800 RPSA PAXX HMGB3 RHOXF2B 6430706D22RIK NR2F6 TBC1D5 RAD54L 1700047A11RIK SUG C87499 HCRTR1 NVL MED28 PML
MRPL57 DOK4 DRC7 TTC17 NLK MAP9 ALDH1B1 1700087M22RIK AF529169 CCDC134 PSMD1 PIP5K1B OLFR1404 SND1 CG17302 STUM HDHD5 PHLDB2 DHRS7 ATAD2 ARL8A CCL2 OR8K3 DTWD2 SLC66A3
ZFP385A FOLR1 RPL29 MME ACOT8 4930405D01RIK PRPS2 STXBP5 D7ERTD443E DKC1 NDN 1700013N06RIK DSN1 1700094D03RIK QPCT FAS PDK4 ZFP85-RS1 TNFRSF10B ARC SRP9 LPGAT1 5033411D12RIK POLE4 SERPINB9E
TTL PRELP RGP1 CCDC90B ACOX2 SNAPC4 OS09G0397700 CHL1 ROMO1 CDK4 OLFR288 PDLIM4 SPATA21 PRSS34 GSTM1 NR1I2 OGN LP_1717 CATSPER4 HERC4 BRF2 KLHL35 MEAK7 EAR5 PSMB7
TTC39A IL2RA MOCOS DNMBP INTS11 2700057C20RIK SYNJ2 1600012H06RIK PTS18CBA ATAT1 CPNE7 LZTFL1 1700008P02RIK ZFYVE28 SIAE ATG12 RAB2B MRLC2 CDC25B PEX11C STC1 SKI ZNF20 PRRC2C LOC221814
TARS3 ASB4 TFPI ZBED10P COMMD5 STRAP CPTP OS10G0546600 A530026G17 BTNL10P LOC100041077 CRYGB LOC283587 TIPE1 LOC100861668 MYBPC2 REEP3 POFUT2 CCDC25 PINX1 LP_3130 ANKRD24 ISPF SYPL1 CITED2
SPRR2F DNAJC16 RPL21 SPECC1L RPL23A SMG6 CMTM2 EIF3E TRIM66 USP26 C4BPA KCNH5 OBP56H LRRC3 GM2824 ZFP641 RALGPS1 FNBP1 PNCK TEKT1 1110012L19RIK FURIN OS05G0429600 RPL22 HELT
D10BWG1070E LRP2BP ITSN2 ADGRE1 FBXO43 BLTP3A HOXB13 TPPP3 LOC644192 C77368 KLHL30 TBX15 EPHX1 TSPAN4 SCN5A RPS11 OAZ2 SLC3A2 CEP97 AI848258 1600002K03RIK ZFP758 TNFSF15 LINC00674 TGIF2
KRT16 MTMR11 MYO6 GNG3 TMEM126B CDH17 AN1251.2 DDX59 BHLHE40 4833416J08RIK 4833427G06RIK CD74 1700012I11RIK IFT81 GM2042 LDLR DUSP23 E330021A06RIK TTC33 9130227L01RIK MAN2B2 C1orf115 VMN1R193 RAPSN C2CD3
RGD1310257 DOCK7 FCGR2B AFF4 9930012K11RIK 1700001C02RIK IL4R IL23A SLC25A36 RNF214 GARIN5B PLIN3 MIS18BP1 VDAC1 GATA3 NAA15 PAQR8 OPALIN PALS2 GAL CG11166 ZNF80 KRT71 FYTTD1 MTMR10
PLXNA4 LOC283378 RPUSD4 ZNF382 ACP6 TNF LIX1L MAN1A2 PRPF18 ANO3 PLOD3 DNPEP COPZ2 TNRC6B FIBIN MTAP LAIR1 AN5740.2 PURE USP1 EIF4G3 APBB1 RGD1307381 FRLA ZFP169
L(2)05714 C030048B08RIK C5orf58 RGD1562234 OLFR748 SLC15A5 PEG10 NCOR2 LOC100287482 MAP3K3 MYL6 TLR3 LINC00473 MYCBP2 ZWF1 MGAT3 TKT MBLAC2 WFDC1 4921515J06RIK H3C6 STT3A TSPAN8 EP400 RGD1306208
MTTP HSPA8 RAP2C C78704 PPIL1 OR51B4 RGD1560991_PREDICTED INHA MRPL36 CHORDC1 CCL23 APOBEC2 5430421N21RIK TTC12 MED22 C1orf216 CFL1 EIPR1 MAIP1 C130006E23 GM128 FNDC3A L3MBTL1 ATP13A5 H2AP
MARK2 1700061I17RIK IL13RA1 PSG11 MAGED2 NUTF2 UGT2B7 RIPK1_PREDICTED D930021N14 KLK4 1700019N12RIK KIR3DL1 YEGT PRG4 A930005C09RIK PPP1CB URA10 NPNT CDC23 GM6211 LINGO1 MRPL35 POLE2 HPF1 CG11107
ISL2 2010109N14RIK STK38 PRL2C2 4930564B18RIK MAPK12 FKTN MFGE8 CFAP61 CLCA2 SNRPE DGUOK ADAM17 AP1M1 DIMT1 HORMAD2 DOCK1 KIF5C MMP9 CYPT4 MMP21 STON2 MBD5 A530032D15RIK SNPH
UBE2M POLR3GL CORO7 ZFP109 MYRIP PSMD13 CLIP2 SAMD4B RGD1559532 KNG1 NRP NFKBIB MMP1A IQCF3 PPP1R15A ZFP868 AHCYL1 TACC2 4732460I02RIK ARL11 SLC12A1 9330154J02RIK HTT PSMD3 SEM1
SEC24B 4932425I24RIK PTPRCAP CWP2 GM19852 STY2996 RGD1309879 1700010M22RIK PLA2G3 ST6GALNAC2 MOV10 PLEKHO1 COX6C IKZF4 LOC100910996 PCOLCE RNF17 LRRC2-AS1 EPRS1 RANBP3 CAPN8 SAP18 PICALM AP205_4 SERPINA1E
PLEKHG4 KRT78 PCK1 LRRC56 VTI1B 4930556H04RIK LIPH ZDHHC8 HIGD1C RETREG2 EIF2AK2 KIAA0513 MXI1 LHFPL6 CDH1 ENOX2 HISB C3orf62 LOC26010 DSCAML1 C19orf53 U2AF1L4 ATP10B AN4652.2 SRP72
ZNF79 ZFP84 LOC440993 ANXA2 CG3880 LP_3382 ICE2 MARCHF5 OLR654 KIF1A SNAPC1 ALKBH4 WAC 2010300C02RIK CAMSAP2 FOXN3 EML3 GOLIM4 ASPH ARFGEF2 PCBP4 OS03G0264400 ZSCAN29 LP_0293 ATP2C1
ZFP608 ARHGAP12 GSC2 RAP1A D17WSU92E NDEL1 RNF166 CHM NLN IDI1 PROX2 MGC72932 FKBP15 ACTL6A SNRPD3 ME1 FSD2 ZNF223 SF1 PTPN1 GEMIN5 ITPK1 XPNPEP2 MTUS2 RGD1311805
SS18L1 CSTF1 KHDRBS3 EMC8 ZNF740 TOU CAMK2D GBF1 TACC3 MAOB PRELID3B FAM161B AQP5 MTMR6 PASK SETD1A GGT7 FAT4 WDR6 HPRT1 AN8407.2 PODNL1 FGF8 SETDB1 C6orf136
PLG GTF2A1 NXT1 CNTN5 CHDH LOC646324 UBAC1 UROC1 1700088E04RIK HK1 ADAMTS2 OLFR392 UBR3 DEFB103A PROSER2 PHPT1 RPS3A 1700022I11RIK ROR2 LOC51233 NDUFB3 SLC4A1 OR2H2 1110037F02RIK HP1BP3
LOC339229 SSL0312 GZMG ELP4 SNX5 C77874 PLXDC2 FAAH ACIN1 IGF2 ENTPD1 D930009K15RIK YTHDF1 PRL5A1 PLAAT4 TGOLN2 GPAT2 RENBP 0610007C21RIK RGS2 KRT36 SORT1 NOC4L CYP2A12 EXOC3
AHR PPM1B HYDIN2 DPEP3 LOC295528 SETD1B LRFN3 RPL27A PRICKLE1 ZNF292 IL36R GABARAPL2 4930526A20RIK SOD3 CHTOP DZIP3 PRMT3 TMEM185B RKM2 C87436 ZNRF4 5830400J07RIK FIZ1 STY3670 PLA2G1B
HDAC6 PSMB3 TRAPPC11 AMDHD2 SLR1609 SC5D PSMD7 SFXN1 LOLC TMEM53 STAT6 CAND2 4933409L14RIK DNAJC10 CNOT1 MTMR3 BC056474 TFG AKAP1 ARHGAP17 0610005C13RIK NUP43 ATP13A4 AN5165.2 CA5A
FLI1 AKAP3 CES4A H2BP2 ARMCX3 LRRC9 CLIP4 CCDC136 RPL12 FZD4 S100A14 RUNX1 ADIPOR1 CAPN5 EFNB2 ZDHHC3 NSD3 ARID4A NDUFB11 YIDC RAN LOC144920 BARX2 ZNF43 DOK5
DHX40 NEU2 GFOD3P CLK1 LP_2753 UBE2J2 QPRT NSRP1 PRL4A1 USE1 GPX3 OLFR155 NUP154 FHDC1 NOL9 THSD7B OS09G0361700 MTAP7 HHIPL2 MEPA BC031781 DBR1 GSN 2310003F16RIK PPP1R9A
LINC01565 ECI2 FAM133A HPS6 OS08G0300200 MACROH2A1 AMY1 NXPH2 C5orf47 KIRREL1 C77080 FAAP100 ANAPC4 TEX261 ACSL5 COPS7B PPP4R3A CNOT6 POR NR1H3 ATP6V1E1 OLFR1183 NPAS4 LRATD1 VCPIP1
CETN3 CEP152 OLFR1106 ZFAND2B GLRA1 STAT1 GM10817 EIF3B NAA60 SLC9A9 PRCP PIGC HS2ST1 ATXN7L1 H2-M3 ZFP961 PHYKPL BC022960 ORC5 ZNF438 HADHB KLK1B5 SH3BP5L FPGT-TNNI3K RPSM
ACOT9 ABCA3 FCRLS SLC6A20 JCHAIN CFAP263 STK36 CUEDC1 LOC348262 CPVL HNMT DEFB37 IRS1 CAV1 LOC100911030 CARD6 PF4 KIF1C TBC1D27P CALML4 SMAD7 GM10216 SUCLA2 ADO OS03G0854200
ITGAX ACCB2 IFT54 FMN1 STK17B SYT13 TMX2 OBP57E SNORD20 SCPEP1 ATP11C 2010110K16RIK SMG1 NOTCH1 ZFP407 NQO1 CDKL5 8430410K20RIK OS03G0848700 SLTM DNAJA3 CRABP2 SLFN12 PARP4 AFAP1-AS1
APBB2 OS11G0303500 SLC35B4 OLFR56 IVD CDKL4 GTF3C3 RIPK3 OLR367 RGD1307315 OAS1E CSNK1A1 CLEC6A LPLA1 CEP89 GM11583 ATG7 AN9421.2 CKAP2L CG8584 XPO5 GPAA1 VWA5B2 ACSM5 ALG12
TXLNG KRR1 STAT2 GRAMD1C PCGF3 ITPR1 APPL1 APOD STON1 LRPPRC PDE4A YFJS CAVIN1 GPM6B TGFBR3 CEP170B PRLR R3HDML MYT2 D030007L05RIK 6330549D23RIK 5730596K20RIK NOB1 GSDMB CDHR2
PDCD1 CG10803 REEP1 GPI COX7B2 CPSF1 CCR9 C130022K22RIK ENOSF1 LRP2 ASAP2 GA_4 LARP6 PHYH ACAA1A TNFRSF8 LANCL2 OLFR394 4933406J08RIK ASPNAT CLIC1 MAP2K7 TSFM MMP2 RELL2
TRPM6 FASTKD1 TBX18 MAGI2 RNF24 SLR1712 SEC22B PIP5K1A LINC02694 GPC5 POGK HNRNPK FCY1 SPATA13 GAPDH SEPTIN14 VANGL1 UPK1B IBA57 KANK3 TRPC7 LYPD8 CALM1 FLJ44342 UBC
SERPINB2 RAE1 DNAPTP3 RAP2A AN8000.2 E430025E21RIK CRYBG2 CG13604 RLUA-2 MIA3 SLC9A6 TIAL1 PNKP TCIRG1 H2AC12 HOXD4 TIMMDC1 KMT5A FSTL4 STAT3 RABL6 EIF2S3X MAT2A AGPAT2 INTS9
VMN1R11 LP_1140 U2AF1 ATP5F1A EEF1G RNF10 STAR SRF CG31550 PLN EGFR CDV3 LINS1 PUDP GPR87 FAM3C MSX1 PPP4R1 LIPN TALDO1 FLVCR1 SCPMVGP1 GALNT3 ABCC9 ABR
CKB LOC100131508 RRP15 GATA4 SEMA6A TIMM8A PEX7 OR51L1 SMAD5 FAM169A DCN MND1 CG12505 SEL1L JAK2 AIM2 HBA-A1 DCUN1D1 PRR7 NUP210 THAP2 IQCH FMNL1 ANKRD12 ARC15
LTBP1 LOC56764 SLC25A40 SLC23A1 TLE1 3100003M19RIK AQP2 EFCAB12 ARL1 AI846148 RASSF1 SHMT1 LPCAT4 CG16728 OLFR1347 TMEM164 ZNF629 PI4KA KRTAP2-4 DMGDH BUD31 AATF IH 4930401B06RIK OS01G0190400
DRD1 DYNC2LI1 SCFD1 ALAD DCXR LPAR1 CNN1 OS03G0343400 PPP5C OTUD5 ANKS6 KAT2B JAZF1 NKX2-4 GNPNAT1 GM8096 ARL4A OLFR393 PHLDA1 LOC680590 MSL3 WASHC2C CG10563 CITED4 CAPN9
GRSF1 ABHD2 RPS16 LDLRAP1 MAPK8IP1 IFT172 GALNT14 BRCC3 TMLHE SLC35A2 RGD1563556 PDXK RAB30 HTATSF1 OAS2 KLF6 PDX1 ZNF782 RPL9 2310030G06RIK AN8704.2 ADRA1B ENSMUSG00000022591 LP_3150 KCNC3
NDUFB1 ADCY9 BTC OS05G0496000 MMS22L CNR1 SERPINB6B JRK KCNG3 GAREM1 DLG4 OS01G0229900 GIMAP6 RBBP4 LPCAT2 CHD9 1700110M21RIK ARHGEF39 POLR2L RNASEH2A 2010106E10RIK RPN2 MYL4 RAI2 RGS6
9530058B02RIK P2RX1 DV1_GP1 PPP4C PNLIPRP2 DRC3 PRKG1 CYP4E3 C77808 GAR1 TULP3 LRRFIP2 ACRV1 PIK3R4 ASCC2 CYP4F2 TMEM132E STY3693 OS12G0582900 PLA2G6 IL12B DNHD1 FAM117A IGBP1 PRDX6-RS1
RPL7A BEGAIN PLSCR3 CHMP1B SLC7A8 PA2G4 LRRC32 8030474K03RIK CYP11A1 SLC2A2 IFFO1 ADAM25 SLC4A10 GHRB 1700020N15RIK IGTP NDRG4 LRRK2 SIX2 POLR3A 1600014C23RIK PIEZO1 FOXC1 MORC2 LOC100505549
TNIP3 BACH1 PFLB 5830404H04RIK GSAP HEMK1 SFTPB NSI1 USP19 THRB OR4K5 UBE2U RGD1564865 TMEM64 ACAT3 SLC16A3 CLASRP RNF149 RBFOX1 HIF1A POLR2J2 1700019E19RIK AU015601 JAK1 AMDHD1
SEC63 CHN2 FYN PNP LOC439949 CST11 SLC25A37 CG9769 PIEZO2 FANCE MAP6 UBE3B JUN OGFOD3 GFRA2 ZFYVE26 PPL LP_0452 EVA1B RPS6KB2 1700112E06RIK TSC22D4 C1orf50 UBASH3B ZNF862
ZFAND6 CCDC39 ITGB1 DAPK1 INCENP ATP6AP2 KRT8 PAPPA2 INHBB BC037034 9830107B12RIK WIPF2 SMPD4 DENND2D DCHS1 MIS12 CNX99A AIMP1 TMEM225 LOC100505622 LRRC51 OS12G0567700 OS01G0742350 PDE1A CYOA
CSTF2 CAMK2N1 DNALC4 P4HTM NADC TPST1 DENND4A WDSUB1 UBE2V1 AP1G2 ABCB10 RPL35 TPD52 NSFL1C TBC1D8 RPS6KA3 AKNA TAFA3 LRRC28 FCHO1 OLFR77 CCL22 CRISPLD1 CG32210 JADE1
MTAP1B GPR146 ST8SIA2 NAPA CACNA1I KMT2E SH3KBP1 LOC100041562 SLC12A4 PTPN14 PROS1 GPR19 GLS2 CERK FXYD1 RPL23AP7 ALKBH1 LOC628696 LCAT TXNDC5 VOM2R79 ACVR2B CHID1 NUP35 DIXDC1
INHBC TOLLIP DYNLL2 GNL3L 9430081H08RIK HYDIN FSIP1 ZNF25 NFKB2 CNNM1 OS08G0464000 EDRF1 HMGA1 SPRA DYRK2 CD34 FBXW21 TMEM138 HAGHL ZFP459 MRPL34 ZFP1 TRIM35 ZNF581 VOPP1
YMBA BNIP1 AGTPBP1 YPT6 PRSS22 MAP1LC3A NUDT6 ANKFY1 AKAP13 DKFZP761P0212 PPP1R3B APCDD1 SERPINB1 EPB41L3 OS01G0763700 YDIJ TRPM7 1500032L24RIK KBTBD11 PDPK1 BBLN WDR82 COG6 DTD2 TMEM62
SCPR-A FOLH1 SLC39A6 GRM8 REL RP5-1077B9.4 XK EIP63E KCNQ2 SHISA5 TTF2 RYK MED1 PPP1R17 MSRB1 4930455C13RIK UBR2 FOXK2 HS6ST2 PLK3 SHPRH CDX1 TCSTV3 CPZ SSTR5
BTK PPP1R14D 1110001J03RIK AI413331 PRDM7 A2M MATR3 ANP32E FEZ2 NOA1 RIPOR3 STY3536 HTATIP2 NAXD CWF19L1 YFJO MEW GPATCH4 SSH2 CEACAM1 RBL2 ZSCAN4C LOC285441 STX11 ZRANB1
H2-T24 ACKR5 DEFB1 LOC440345 SNX11 PRPS1 CMTR1 ELF5 AI413782 TMEM37 ASAH2 CLPTM1L TAS1R1 FSAF1 NAIF1 AGRN SNRK STX18 MCC ADPRM ADSS2 IL36RN CCNI CD47 MAD2L1
MTHFSD PHTF2 CCDC62 ITGB1BP1 HIST2H2AA2 2310050C09RIK KMT5C SST LSR MYL3 4921528O07RIK CPEB4 POPDC1-AS1 FBXO31 GLYAT MAFB HSPA9 HSP150 CARHSP1 SYNPO2L TMPRSS2 UQCC2 CHMP1A STXBP1 CHRNE
NSMAF HDAC2 HSF4 PLEKHA5 NUDT14 MYCT1 UNK TECTA SKIC8 SLC44A1 LRSAM1 DLX4 TAF1B METN COX6B1 NPAS3 STYXL2 MYO5C WDR72 CAMK1G POU6F1 OLFR1391 GABPB2 OS06G0220800 SPRY2
SIAH2 CPNE3 PDZRN3 GM1701 FUT6 BHLHE41 NEDD9 LRBA LP_0689 SPAG8 ST7 SNORD116@ DEFA3 TRIP4 CANX NR2F2 HNRNPAB CMTM5 DPYSL4 IL3 LOC401242 ALOX5 ANXA10 ARCN1 CCN2
OLFR130 LRRFIP1 SLC35E4 ORC6 TSPYL5 CG9231 2810004N23RIK FCGBP SGSH PLEKHA6 CCT8 SLC51A CLCC1 TIMM10B ARID5A CASP4 FAM107A MATCAP1 OR1D2 PURD LP_2059 2810422O20RIK RIC8B KIF17 SLC4A3
OS04G0391900 OLFR1340 ARL3 RPC31 FGFR1OP2 ZC2HC1C FAF1 PER3 THBS4 ASB3 LMRB-N BFAR ATP5MC3 ST6GAL1 MRE11 NGLY1 OLR295 SMOK3A TMEM167A MTCH1 STRN 2510049I19RIK TRIM6 KLHL29 2010200O16RIK
GOLGA6L9 GSTA2 ERBB2 ZNF250 EIF4E3 VPS35L CWC25 ADAM1A LZTR1 DNAHC17 NRDH DCAF5 SPDEF DERL2 LOC727922 CD209A IFT140 ATF6B 5830418K08RIK DLG5 INVS LOC257396 OLR1145 CYP2C40 RPAIN
LDB1 FDX1 HLA-DMA SLC16A5 CMTM6 GJA9 BTN3A1 PAGR1 SH3YL1 MUC3A RNF19A BRCA1 WNK2 CPQ KCNQ5 GANAB GATA1 NUP157 EPB41L4B GM20285 SNRPD1 TMOD1 MAPK9 CADM3 SCAF11
LOC668215 CCL19 MYL12A RAB1A IAAA BBOF1 4933407C03RIK CMTM1 SLC5A7 NDUFC1 HCP5 ZFP354A TMEM92 RNASET2B SPG11 OAS1C ANXA7 GM10570 RABEPK PDCD1LG2 PAN2 NDUFA1 ATP8A1 CG12071 PRSS1
UQCRC2 RGS3 OLR331 YNJF TRIM4 SDHD EPB41L4A NT5M MOSPD1 DCX ESCO2 SLC1A1 CDCP1 HIBCH ELF4 TMUB2 ADCY1 4933427D14RIK API5 SH3RF3-AS1 TRIM23 ADPGK SLC38A1 NDUFS2 CRYBA2
COL16A1 CALM2 LRRC25 ZNF507 LINC00336 PCED1B DCAF8 WSB2 TXLNA IYD 1700031F05RIK NAGA TOP2B GM13247 H2-AB1

Gene set: dexamethasone homo sapiens gpl4133 gse42619 chdir
Study: GSE42619
